# GSE159893 2 V 1 GENISTEIN HUMAN

Organism: Homo sapiens
Source: Enrichr library RummaGEO DrugPerturbations 2025
Set type: genes differentially expressed after treatment with a drug or compound
Resource: https://rummageo.com/

Up-regulated or higher (880):
ZSWIM5, EFNA3, NR4A3, TSLP, IRS2, ZFP36L1, CFAP96, ADRA1D, ZXDC, INHBA, ETS1, LRRC75A, ZNF654, HMOX1, RALGDS, OR1A1, IL1RAP, PLIN2, SLU7, PSPH, TESK2, PRKRIP1, ATP1B1, KCTD15, ZBTB21,
PEX11A, INTS7, MXI1, MOB3A, ARID3A, PDE4D, GRPEL1, TTC24, SOX9, ZNF160, TRIB1, WTAP, PPAN-P2RY11, IL6R, RUNX1, ATF7, MICALL2, RASSF1, PKD1, PSAT1, CALHM6, SETD5, PXK, ZXDB, KLHL31,
GADD45A, HECA, DSE, MSANTD3, SAMTOR, GYS1, MIDEAS, ARID3B, FLCN, RNF112, CLDND1, BBIP1, GNA13, CWC25, FAM53C, TMEM184A, C1GALT1, KLHL21, ARFGEF3, KCTD11, SLC22A14, RIMKLA, COMMD10, MOSMO, EDN2,
PAIP2, MAFK, RASA4B, CH25H, ARLN, SLC7A8, ZNF331, ZNF740, KDM4C, ANKRD37, LURAP1L, APOE, TNFRSF6B, C13orf46, KANSL1, GDF15, GABRG1, SACK1A, RSBN1, ARHGAP25, FOSL1, SMURF1, CCDC59, SULT4A1, SLC1A4,
DYNC2I1, UBE2V2, KIAA1614, XBP1, IFNA8, RAB33B, ZBTB34, C8orf58, PLEKHA8, MLLT3, DOK5, ZNF674, CILK1, FBXO42, RAB6A, SLC7A1, WWTR1, DHX34, SPDYA, MACO1, NUPR1, HFE, CHEK1, PRSS53, NME9,
POM121C, SESN2, ZNF862, TES, BRF2, HMGB2, MFAP4, JDP2, TFRC, SMIM44, VLDLR, WIPF2, RAB40C, ABCA5, HOXD11, PPP1R13L, ANKRD11, KCTD16, RNF144B, RSPH3, MBD6, THG1L, TLCD3A, RBM44, SERTAD1,
ZFP62, ISM2, SEMA4A, SNX9, PARP6, ING3, CNOT8, KISS1R, TMEM140, NPIPB7, PITHD1, GADD45B, RHOF, OR2L2, PGA4, CDPF1, PHF21A, OSMR, LMO4, GCLM, SAMD8, ZNF703, ARF6, CRKL, HS6ST1,
DMGDH, BNIP1, TBC1D3G, PADI2, DNAJB2, ZNF395, SSUH2, EFEMP2, BRPF3, WARS2, TBCEL, PRELID3A, IPMK, TRPC7, PFKL, RNF227, ATXN1, TMEM47, SPATA31H1, USP37, PELI2, GRIK1, ARRDC3, SHB, RNF111,
HERPUD1, COXFA4L2, PCDHB16, NIPAL1, OTUD7B, SNAPC3, NAMPT, SPRED3, SRPK3, UAP1L1, FBXW10, UBE2O, PLEKHA2, DUSP5, EXT1, DESI2, FOSL2, SERTAD2, OSGIN1, HCAR2, RNF24, MYLIP, MTMR3, HELZ, COL27A1,
SMAD2, NGF, BOD1, IL1A, KCTD9, TADA2B, RNMT, CDC42EP1, CDK7, NEDD4L, MASP1, KDM2A, JUN, RP9, NDRG1, KRT14, MRNIP, HBEGF, ADAM8, EIF4A2, MDM2, TNS1, CCL28, SRMS, CDK18,
ZFP36L2, FBXL14, RNF19B, RNF2, PPME1, NKX3-1, SLCO4A1, PLOD2, SPRY1, ZDHHC18, FLRT1, RHOB, SEC14L4, FEM1B, TMEM158, ARL10, SNTB1, ADPRHL1, FXR1, ZBTB35, MAPK13, ANKZF1, OPTN, SNX33, TMEM167B,
ACVRL1, MIS12, ALOXE3, PPL, DHX32, BZW1, MAP1LC3B, TSHZ2, RNF125, CTDSPL2, PMAIP1, MNMIP1, GLTP, SLC9C1, ENDOV, ETV3, ZNF251, JMY, TSC22D3, BNC1, DDIT3, C2orf72, NPIPA8, SRXN1, NRG4,
FNIP1, SAV1, INO80D, CRAMP1, PXDC1, SLC2A3, SLC22A11, SELPLG, INTS15, TENT4A, KLF3, BCL7B, SLC6A19, FZD10, NFIL3, LYPD2, MEX3C, KCMF1, MRGBP, NUB1, TUBE1, PHF24, DUSP10, PTK6, SLC38A1,
ZNF503, PTK2, BCL10, PELO, RBM15, MAFF, AGR2, SDCBP2, SLFN5, TNFRSF10D, INSIG2, TRIT1, DIPK2A, PAX8, ITGA5, ISL2, BCL11B, SMAP1, KAT6B, CNNM4, MIX23, JRKL, COX19, NIM1K, ARHGEF37,
TEC, TLK2, KLF4, UBAP1, MAP3K9, TPPP, IGFBP3, GALNT9, TBX3, NGLY1, MED10, GOSR2, DCUN1D3, HOXD1, NACA, MIMS1, FAM162A, ARHGAP4, PCDH12, FOXD1, MTHFD1L, ERMAP, KLHL28, TMEM242, TMEM170A,
DRP2, ZC3HAV1L, GTF2IRD2B, IFRD1, SLC7A4, SMOX, N4BP2L1, SARS1, IL1RN, CASKIN1, NUP58, LNPK, ADPRM, SOCS1, NOCT, DOK6, SYT7, CHSY1, ALKBH5, EIF1, STAC3, TRIM54, PGF, LGALS8, ZBTB39,
SNORC, EPC1, AK4, MMP24, MGAM2, CCSAP, RBPJ, SOX15, HOOK2, DEFB131A, METRNL, SARDH, PLGLB2, TMEM41A, ZIM3, RFFL, SIAH1, GAB2, CRISPLD2, TREM1, CEBPG, SAP30, PAG1, KHDRBS3, PHLDA1,
DDIT4, ZNF23, GNG3, PATL1, MX2, SLC35E1, TAX1BP1, GPT2, PFDN4, GGPS1, ACVR1, CNOT4, LOXL2, VSIG2, ANKRD10, EEIG1, SLC23A3, AIFM2, GCNA, SNAI2, MSANTD3-TMEFF1, ZXDA, BNIP3, STBD1, TXK,
ZCCHC2, WNK4, GNAT2, G0S2, TAC4, PKHD1L1, C6orf118, CSRNP1, IL3RA, DMTF1, CEACAM5, ERRFI1, GPR146, TNFRSF19, JARID2, P2RY1, ZCCHC8, ZNF770, ZNF26, PTPN2, TBC1D3L, KRCC1, OSER1, DNAJC25, TBC1D20,
RAB5A, DNHD1, UBE2H, SPOCK2, FUT1, NPIPA2, ENO2, SYCP2L, E2F7, GARS1, PTP4A3, JMJD6, UPRT, RAP2B, TNFSF9, KLF10, RNF122, GCLC, POU5F1, ZNF333, CFAP99, NRIP1, LBX2, NGFR, TMEM267,
BHLHE40, BNIP3L, BRD4, HILPDA, AFAP1L1, SH3GL1, RNF41, PPP1R3C, RIOK3, RSL24D1, ST3GAL1, PPP2R5B, RNF168, NOTCH1, R3HDM2, COLQ, AARS1, PLEKHM2, PLAUR, STC2, WDR45B, C22orf23, PFKFB3, NAGS, GPCPD1,
TRIM36, EPC2, ZNF425, CDK19, MAP3K1, FAXDC2, LRATD2, B3GNT5, GOLGA6L10, C6orf132, ADAP1, PRKAA2, CREBRF, ALPK3, PFKP, ZBTB1, AGPAT5, TMEM18, ZNF292, CA5B, SLCO1A2, KLF7, WSB1, LSMEM1, RPL23A,
MXD1, AZIN2, TRIM29, IKZF4, FHIP1A, HAS2, SPTY2D1, ARHGAP6, INKA1, ZBTB43, UGCG, IL18RAP, SLC25A4, IFITM10, CAVIN4, EGLN1, PGM1, NKD2, PLIN1, SHISA8, GCSAML, TOX2, DSCAM, ZNF385A, PNPLA8,
BTG1, GABARAPL1, LCOR, FAM234B, MYOZ3, ATF4, BHLHE41, CAMLG, THAP1, CHIC2, PRSS37, AMY2B, RAPGEFL1, CNOT2, ZBTB17, WAC, P4HA2, PFN2, MTSS2, KLF5, CYRIA, ARTN, DUSP3, PFKFB4, TINCR,
MALL, MSL2, NHSL1, PIWIL4, GPRC5A, PTP4A1, RFX2, DCAF10, LOX, FBXW10B, DERL1, GATA6, SH3BP5, PPP1R3G, CLK3, SERPINE1, CCDC174, TIMP4, BRIP1, PIAS2, KDM3A, HMGXB4, SPSB1, SLC25A36, PSD4,
NFATC2, ZNF653, RYBP, TBX19, TOLLIP, ADGRV1, MYH7B, EGR3, FKBP15, QRFP, ARRB1, ST8SIA5, ZC3H6, C1orf226, PRPF38B, ADM, CLDN15, POLR2M, KDM4B, SNAP25, SIAH2, DUSP7, EIF2S2, CA12, ERFE,
ANO7, SFXN5, NANOS2, TSLIG2, E2F6, CSRNP2, NAB2, KCNJ2, ZRANB1, ITPRIP, CFAP410, CEP170, KDM7A, PHGDH, IL17C, EIF3E, HOXB9, PEA15, ING1, ZNF410, ZNF473, HSD3B2, HOXD10, POM121, FOXO3,
FZD8, P4HA1, C11orf96, DENND5A, DOK3, SH3BP2, VEZF1, BCAR3, MAFB, SYN2, SESN1, LARP6, KLF17, SACK1G, ZCCHC7, MAPK7, SMIM13, RHOU, IQSEC3, FOXC1, GPBP1, BCL2L2, STK40, VWA5B2, ADORA2A,
PER2, PPP1R15A, R3HCC1L, BPNT2, GDAP1L1, UNC5B, GBE1, TENT5A, KLF11, FZD7, TAS2R13, CTSK, TIMP3, ULBP1, SH2B3, FBXL13, RELT, COLEC11, VEGFA, YEATS2, ULK1, CHD1L, ZZZ3, NECTIN4, TMEM45A,
HIVEP2, ARL4C, GPAT3, EGLN3, TRPV1, ACAP1, SYNE4, KCNAB2, NRF1, LRRFIP1, GPHRB, ZFP37, AGO2, FGF11, SSH1, FAM193A, ZNF774, TESK1, TXNL1, TVP23B, PPFIA4, GLRX, CLIP2, ZFPM1, RLF,
FEM1C, MYO1G, TPBG, BIK, RAP2A, ANGPT4, EAF1, MYO16, PPP1R3B, FAM13A, MTHFD2, ZSWIM9, SMAD7, ZMIZ1, VASN, DUSP8, ZCCHC9, ERO1A, PSMA1, FOSB, MAP2K1, COX10, GYPC, CREB5, ELL2,
MAFG, BBOF1, TRIB3, ZSWIM6, CALCOCO2, GCC1, PELI1, ASNS, NLGN3, HSPA13, PTEN, FABP4, OTUD1, TVP23C-CDRT4, SYF2, AKIRIN2, ATXN7, WNT9A, PDPK1, HBA1, HOXA13, IBA57, TMEM268, HOMER1, CCNG2,
FA2H, CBX4, UPP1, STK24, GRPEL2, CBX5, UNK, INTS13, RAB20, GRK1, ARID5A, SLC22A23, CCN4, ZEB2, ATAT1, FAM107B, PTPRN, ATXN2L, GRK5, RAPGEF4, LONP1, SLC2A1, ARK2C, PARP8, SMAD9,
ACKR3, VPS37A, SLC41A1, CDKN1C, HSD3B1, CHAC1, CARS1, CAMK1G, BORCS7, ZBTB37, GRB10, HIPK3, ADM2, HAUS6, CA2, ZNF3, ZNF317, DCP1A, CLCF1, CD226, TCAF2, AGTR1, SENP1, WDR26, PDK3,
MGAM, SPAG4, UGP2, RPL22L1, RNF223, IL1B, RAB8B, SPRY3, TRIM45, TNFRSF11A, SPOPL, RORA, ATG14, ZFAND3, PPP1R3E, STC1, TET2, CRTC1, GSDMB, AGAP1, PPP1R14C, FAM110C, COXFA4L3, KRT16, ATF3,
ZNF469, ZNF592, RNF146, SEC24A, ABCC2

Down-regulated or lower (1068):
AARS2, ABCC10, ABCD1, ABHD6, ABI2, ACCS, ACO1, ACP6, ACSL1, ACTL6A, ACTN1, ACTR3B, ACTR8, ADAR, ADAT1, ADCY7, ADCY8, ADCY9, ADGRA3, AGPAT3, AGRN, AHCYL2, AHNAK, AIFM1, AKAP1,
ALDH1B1, ALG1, ALG8, AMER1, ANAPC1, ANAPC5, ANAPC7, ANGEL1, ANKRD18B, ANKRD27, ANKRD34A, ANKRD42, ANKRD44, ANKRD52, ANKRD63, ANKS6, ANP32E, ANTXR1, AP1G1, AP4B1, AREL1, ARHGAP1, ARHGAP17, ARHGAP19, ARHGEF17,
ARHGEF26, ARHGEF9, ARID1A, ARL17B, ARL6IP5, ARMC1, ARMC9, ARMCX2, ARMCX5-GPRASP2, ARMCX6, ARPIN-AP3S2, ARV1, ASB9, ASF1B, ATF7IP, ATG4C, ATIC, ATP2A2, ATP6V0A2, ATP6V0E2, ATP8B2, ATPSCKMT, AURKA, AURKB, AXIN2,
B4GALT1, BAHD1, BARHL1, BCL9, BCL9L, BEND3, BLTP2, BMF, BMP4, BORCS5, BRAT1, BRD8, BRF1, BRI3BP, BTBD3, BTN3A3, BUB1, BUB1B, BZW2, C1GALT1C1L, C1orf115, C1orf198, C20orf96, C2CD2, C6orf89,
CADPS2, CAMKK2, CAP1, CAPRIN1, CARS2, CASP6, CASP8, CBR4, CBX2, CBX6, CC2D2A, CCDC134, CCDC137, CCDC34, CCNA2, CCNB1, CCNB2, CCNE1, CCNF, CCT2, CD47, CD8B, CDC25C, CDCA3, CDCA7,
CDCA8, CDK12, CDK5RAP3, CDKN3, CELSR1, CELSR2, CENPA, CENPI, CENPO, CEP112, CEP89, CERK, CFAP157, CFAP45, CHD8, CHDH, CHST12, CHTF8, CKS2, CLASP2, CLEC16A, CMTR1, CNOT11, COA7, COG1,
COG2, COG8, COL11A1, COL12A1, COL4A6, COLEC12, COPG2, COX18, CPSF3, CPT1A, CPT2, CREB3L2, CROT, CRTAC1, CRYZL1, CSTF1, CSTF2, CSTF2T, CTNNB1, CTNND1, CTPS1, CTPS2, CUL3, CYB561D1, CYB5R5,
CYFIP1, CYTH1, DAB2IP, DARS2, DBR1, DBT, DCAF16, DCAF4, DCAF8, DCBLD1, DCTN5, DDX10, DDX11, DDX19A, DDX23, DDX24, DDX5, DDX55, DENND11, DENND2B, DEPDC1B, DEPDC5, DFFA, DGAT2, DGCR2,
DHDDS, DHFR2, DHODH, DHX34, DHX57, DHX8, DHX9, DIAPH1, DIMT1, DIS3L, DIXDC1, DKC1, DLGAP5, DLX1, DLX2, DLX6, DNAAF19, DNAAF2, DNAJC5, DNMT3A, DOK4, DOLK, DPYSL3, DROSHA, DTD2,
DUSP19, DUSP2, DYNC1H1, DYNLL1, DYRK3, DZIP1, E4F1, ECD, EDC4, EEF2KMT, EHMT1, EID2, EIF2AK2, EIF2AK4, EIF2B1, EIF4EBP2, EIF4G1, ELFN2, ELOA, ELOVL3, ELOVL6, ELP4, EP400, EPHA5, EPN2,
ERBB2, ERCC2, ERCC3, ERICH1, ESPL1, ESRP2, ETV1, EVPL, EWSR1, EXTL3, FAABTP, FAM114A2, FAM120A, FAM120B, FAM171A1, FAM50B, FAM8A1, FARP2, FASTKD1, FASTKD2, FASTKD5, FAT4, FBN1, FBN2, FBXO9,
FEN1, FERMT1, FGD1, FHOD1, FIRRM, FJX1, FKBP5, FLNA, FMNL3, FOCAD, FOXO4, FOXRED2, FPGT, FRMD8, FRRS1, FTSJ3, FUBP1, FUCA1, FUT8, FYCO1, FZD2, FZD4, GABRQ, GALNT15, GANC,
GAPVD1, GARNL3, GART, GATA2, GCN1, GCNT1, GCSH, GEMIN4, GEMIN5, GEMIN6, GET1, GFM1, GFM2, GINS1, GIT2, GJA1, GLT8D1, GM2A, GNAL, GNB3, GNG11, GNL3L, GNS, GP2, GPD1L,
GPR161, GPR180, GPRIN1, GRAPL, GRTP1, GTF2A1, GTF2I, GTF3C1, GTSE1, H2AX, HABP4, HARS1, HAUS5, HCFC1, HCN3, HDAC1, HEG1, HELB, HERC2, HERC6, HEXIM1, HGH1, HGSNAT, HHEX, HMGB3,
HMMR, HMOX2, HNRNPAB, HNRNPF, HNRNPH2, HNRNPH3, HNRNPM, HNRNPU, HOMER2, HOXA10, HOXA7, HOXB4, HOXB5, HOXB7, HOXC11, HPDL, HPS6, HSD17B7, HSPA1A, HSPA1B, HSPA4, HSPA8, HTR1D, HUWE1, ICMT,
ID1, ID3, IFIT5, IFT122, IFT172, IFT38, IGF2R, IGFBPL1, IGFLR1, IGSF3, INAVA, INCENP, INTS10, INTS3, INTS8, INTS9, IQGAP3, IQSEC1, ISL1, ITSN1, IVD, JADE2, JAG2, JPH2, KANK2,
KANSL1, KBTBD7, KCNC4, KDM1A, KDM1B, KDM3B, KHK, KIAA0040, KIF1C, KIF20A, KIF4A, KIF7, KIFBP, KIFC1, KIRREL1, KLF13, KLHL13, KMT2D, KNOP1, KNSTRN, KPNA2, KPNA6, L3MBTL2, L3MBTL3, LACTB2,
LAMA5, LAMB1, LAMC1, LANCL1, LARP1, LARS2, LAS1L, LBP, LBR, LEPROTL1, LGR4, LMBR1, LMNB1, LNPEP, LONP2, LPCAT4, LRFN1, LRIG3, LRP5, LRP8, LRRC20, LRRC45, LRRC8E, LTBP3, LUC7L,
LYN, LYPD6, LYRM7, LYSMD4, MACF1, MAEA, MAGED1, MANEAL, MAP2K6, MAP3K14, MAP3K5, MAP4, MAPK14, MAPKAP1, MAST3, MAT2A, MAT2B, MAVS, MBOAT1, MBTPS2, MCCC2, MCFD2, MCM3AP, MEGF8, MEIS1,
MESD, MEST, METTL13, METTL16, METTL2B, METTL3, METTL8, MFN1, MFSD6, MINDY4, MINK1, MIURF, MLEC, MLKL, MMP15, MOB3B, MOGAT2, MORC2, MORF4L2, MOV10, MPG, MPP3, MPV17L, MPZL1, MREG,
MRPL30, MRPL35, MRPS17, MRTFA, MSMP, MSTO1, MTAP, MTARC1, MTARC2, MTCL2, MTERF2, MTFR2, MTHFD1, MTMR12, MTMR4, MTOR, MTURN, MYBBP1A, MYD88, MYO9B, MYORG, NAA40, NAAA, NACC2, NAF1,
NAP1L4, NAP1L5, NAPRT, NARS2, NBEAL2, NCAPD2, NCAPD3, NCBP1, NCDN, NCR3LG1, NCS1, NDC1, NDC80, NDFIP1, NDST1, NDUFAF1, NDUFAF7, NDUFS1, NECTIN1, NEK5, NEU3, NFYB, NID1, NKRF, NKX6-1,
NLRC5, NOL11, NOL6, NOLC1, NOP2, NOP56, NOP9, NOPCHAP1, NOTCH2, NPPC, NPR1, NPTN, NR2F2, NRDE2, NSUN2, NSUN6, NUDT12, NUDT16, NUDT3, NUP107, NUP133, NUP155, NUP160, NUP188, NUP210,
NUP214, NUP35, NUP62, NUP88, NUP98, NUS1, NUSAP1, NUTM2G, NXPE3, NYNRIN, OAS1, OAS3, OGG1, OIP5, ORAI2, ORC5, OSBPL7, OSGEPL1, OSR2, OTUB2, OTX1, OXNAD1, PAFAH1B2, PAFAH2, PAPLN,
PAPSS1, PARG, PARP1, PARP9, PARPBP, PBDC1, PBX1, PCDH1, PCDH7, PCNX3, PCSK7, PCYOX1, PDCD11, PDE8B, PDHX, PDP2, PEG10, PEX11B, PEX12, PEX2, PFAS, PHF20, PHF8, PHKB, PHLDB1,
PHLPP2, PI4KA, PIAS3, PIF1, PIGB, PIGM, PIGN, PIGW, PIK3CB, PIK3R4, PIMREG, PIP4K2C, PITX2, PKP4, PLCG1, PLD6, PLEC, PLEKHA6, PLEKHG2, PLK1, PLPBP, PLXNA1, PLXNB1, PM20D1, PM20D2,
PMP22, PMPCA, PNMA2, POFUT1, POLA2, POLE, POLG2, POLR1A, POLR1B, POLR1E, POLR1G, POLR2B, POLR3A, POLR3G, POLR3H, POTEC, POU3F2, PPIL1, PPIL2, PPM1H, PPP2R5C, PRAME, PRC1, PRDM13, PRDX3,
PRKAR2A, PRKD2, PRKDC, PRMT6, PRMT7, PRPF3, PRPF8, PRR11, PRR15, PRR19, PRR5, PRSS12, PRSS23, PRXL2A, PSMD1, PSMD5, PSME3, PSRC1, PTCD2, PTCD3, PTGFRN, PTK7, PTPN1, PTPRF, PTPRJ,
PTPRS, PTPRU, PUDP, PWP2, PWWP3A, PXMP4, PXYLP1, PYCR3, PYDC1, QRICH1, RAB11A, RAB15, RAB29, RAB3D, RAB40B, RAB8A, RACGAP1, RARS1, RBBP4, RBBP7, RBBP9, RBFOX2, RBM12, RBM12B, RBM20,
RBM45, RBMS2, RBMXL1, RCAN2, RCL1, RDH10, RDH13, RFLNB, RFWD3, RGS12, RHNO1, RHOBTB1, RIMBP3, RIN3, RIOX1, RNASEH1, RNASEL, RNF207, RNF213, RNF34, RNFT2, RPL7L1, RPUSD2, RRP1B, RRS1,
RSBN1L, RTL10, RTN4IP1, RTTN, RUMY1, RUMY2, RUMY4, SACK1D, SAMD11, SAMHD1, SAPCD2, SCARA3, SCFD2, SCLY, SCO1, SCRN1, SDC1, SDC3, SEC22C, SEC23B, SELENON, SEMA4F, SEPTIN8, SERBP1, SERF1A,
SERF1B, SET, SETD1B, SFI1, SFPQ, SFT2D2, SFXN2, SHMT1, SHPK, SHROOM2, SHROOM3, SIMC1, SIN3B, SLC11A2, SLC12A9, SLC16A14, SLC18B1, SLC23A1, SLC24A1, SLC25A12, SLC25A13, SLC25A15, SLC25A17, SLC25A19, SLC25A20,
SLC25A41, SLC26A2, SLC27A4, SLC31A2, SLC33A1, SLC35B4, SLC35C1, SLC35D2, SLC35E3, SLC41A3, SLC46A1, SLC48A1, SLC5A6, SLC61A1, SLC6A4, SLC9A7, SLC9B2, SLITRK5, SMARCAL1, SMARCC1, SMARCC2, SMG8, SMTN, SNAPC4, SND1,
SNRNP200, SNTB2, SNX27, SON, SORBS2, SORD, SORT1, SOX13, SP5, SPC24, SPC25, SPG7, SPIN4, SPRING1, SPRTN, SPRYD3, SPTBN2, SPTLC2, SRGAP2, SRRT, SRSF1, SRSF2, SRSF8, SSTR1, STARD9,
STAT1, STIMATE, STK36, STK38, STRADB, SUGP2, SUN1, SUOX, SUPT6H, SWSAP1, SYNCRIP, SYNJ2BP, TACC3, TAF15, TAF7, TAMM41, TANGO6, TAOK2, TARDBP, TARP, TATDN2, TBC1D1, TBC1D14, TBC1D30, TBC1D4,
TBCCD1, TCEAL1, TCEANC2, TCTN2, TCTN3, TDP1, TDRKH, TECPR1, TELO2, TERF1, TEX10, TFAP2A, TFCP2, TFDP2, TFIP11, TGFBR2, TGFBRAP1, TGIF2, THADA, THBD, TIMM10B, TIMM21, TLN1, TM2D2, TM7SF3,
TM9SF2, TMC5, TMCO6, TMEM131L, TMEM138, TMEM164, TMEM165, TMEM177, TMEM192, TMEM201, TMEM218, TMEM37, TMEM50B, TMEM60, TMEM69, TMEM97, TMPO, TMX4, TNFAIP1, TNFRSF21, TNPO2, TNS3, TNS4, TOE1, TOMM40L,
TOP1, TOP2A, TOR3A, TP53BP1, TPMT, TPRG1L, TPX2, TRA2B, TRABD2A, TRAPPC4, TRIM14, TRIM27, TRIM3, TRIM5, TRIM59, TRIM66, TRIM68, TRIP12, TRIP13, TRIQK, TRMT10C, TRMT1L, TRRAP, TSLIG3A, TSPAN14,
TSPAN15, TSPAN17, TSPAN3, TSPYL1, TTC23, TTC7A, TTF2, TTI1, TTL, TTLL10, TTLL4, TUB, TUBA1C, TUBB, TUBB4B, TUBGCP4, TXNDC11, TXNDC15, TXNDC5, TXNRD3, TYRO3, UBAP2, UBAP2L, UBE2N, UBE3B,
UBE4B, UBIAD1, UBP1, UBQLN2, UBR7, UBTF, UCK2, UGGT1, UGT8, UMPS, UNC13B, URB1, URB2, USP13, USP19, USP2, USP36, UTP11, UTP18, UTP3, UTP6, UXS1, VANGL1, VCP, VDR,
VKORC1L1, VMA21, VPS18, VPS33A, VPS39, VPS45, VSIG10, VWA5A, WASHC2C, WBP1L, WDCP, WDR12, WDR3, WDR4, WDR5B, WDR6, WDR81, WDR91, WFS1, WNK2, WWC1, WWC3, XPC, XPO5, XRCC5,
XRN2, YLPM1, YTHDF2, YWHAB, ZBED1, ZBTB40, ZBTB9, ZC3H18, ZC3H7B, ZC3HAV1, ZDHHC23, ZDHHC5, ZFYVE21, ZFYVE26, ZKSCAN2, ZMYM3, ZNF142, ZNF248, ZNF260, ZNF318, ZNF319, ZNF326, ZNF367, ZNF485, ZNF488,
ZNF512, ZNF512B, ZNF552, ZNF555, ZNF556, ZNF559, ZNF57, ZNF609, ZNF618, ZNF620, ZNF629, ZNF692, ZNF778, ZNF786, ZNF827, ZSWIM1, ZYG11A, ZYG11B

Study: GSE159893
